Gene set: Methoxamine
Species: Homo sapiens
Database: Enrichr library LINCS L1000 Chem Pert Consensus Sigs
Set type: genes differentially expressed after treatment with a drug or compound
Resource: https://maayanlab.cloud/sigcom-lincs/#/Download

Up-regulated or higher (246):
ABHD6, ACAT2, ACBD3, ACSL1, ACTA2, ADAM28, ADD3, ADI1, AFF1, AHNAK2, AKT1, ALDH18A1, ARG2, ARL4C, ASRGL1, ATP8B1, ATP8B4, AUTS2, BCAT1, BCLAF1, BPHL, BUB1B, C1QB, CAST, CBFB,
CCNG1, CCT2, CD163, CD300A, CD33, CD4, CDK2, CERS2, CFAP298, CHL1, CLDN8, CLEC2B, CLGN, CLIC4, COG7, COL15A1, CORO1A, CPA3, CRYBG3, CRYL1, CTBP2, CTPS2, CTSC, CUX2, CXCL14,
CYBA, CYREN, CYTL1, DAZAP2, DCPS, DCTD, DEFB1, DHRS7, DNPH1, ECPAS, EIF5A, ELL2, ENOPH1, F13A1, F3, FABP5, FAF1, FAM107A, FCER1A, FCGBP, FLT3, FRS2, FXN, GALC, GALNT3,
GEM, GFRA1, GHR, GNPDA1, GOLGA8H, GRAMD2B, GSTZ1, HBS1L, HEY1, HLA-DQA1, HLA-DRA, HNRNPA1, HNRNPAB, HNRNPH1, HSD11B2, HSPA2, HSPA4, HSPA4L, HSPA8, IFI16, IFRD2, IGFBP4, IL13RA2, ILF2, INPP5D,
INSM1, IQGAP1, ISOC1, ITGAE, ITM2C, JPT2, KANK2, KIT, LGALS1, LIMA1, LITAF, LXN, LY86, LYRM2, MALT1, MBP, MDC1, METRN, MMP10, MRPL28, MS4A6A, MUC16, MUC2, MXRA5, MYCBP,
NAE1, NCAPD3, NEK3, NKX2-2, NME7, NOLC1, NR2F2, NUDT3, NUTF2, OLFM1, OLFML2B, OXA1L, P2RX5, PAK1, PARP2, PAX8, PBX1, PBX3, PCK2, PCSK1, PDE4D, PEX19, PIAS3, PLAC8, PLAT,
PLK1, PLP2, PLXNC1, POLR2K, POLR3C, PPIB, PPM1H, PPT1, PRDX3, PRIM2, PRKX, PRMT5, PROM1, PROS1, PRPS2, PSMD11, PTGS2, PTHLH, PTPRZ1, RAB27A, RAB32, RAB38, RARRES2, RBM3, RCAN1,
RGS10, RGS17, RHOBTB3, RPL10, RUNX3, S100A2, SCG2, SELENOP, SERPINF1, SGPL1, SIGMAR1, SKP1, SLC12A2, SLC19A2, SLC25A5, SLC26A2, SLC35F2, SNRNP25, SORD, SORL1, SPA17, SPARCL1, SPDEF, SPOCK1, STAB1,
STEAP3, STT3A, STUB1, STXBP1, SUMO3, TAF9B, TBC1D16, TDO2, TDP1, TES, TFF3, TFPI2, THAP11, THBS1, THOC6, TIMELESS, TLK2, TMBIM4, TMEM87A, TOMM22, TOR1AIP1, TP53, TPGS2, TRAPPC2L, TRIM14,
TRIP12, TSEN2, TSR1, UAP1, UCK2, UFC1, UQCRQ, USP46, VAMP8, VOPP1, VSIG4, WDR41, WIPI1, WSB2, XBP1, XPNPEP1, XPO7, YEATS4, ZC3HAV1, ZNF532, ZWILCH

Down-regulated or lower (244):
LTBP1, CAVIN2, HMGCS1, LGR4, NOS3, ACSF2, VTCN1, MYL1, IGF2BP3, CDH2, MNDA, PTP4A3, RRAS2, MYOZ2, BID, LILRA3, SMPX, WSB1, TCAP, S100A14, PLD3, CHST15, TEK, PI3, MYL2,
NCK1, FOXO3, ABCB6, CAMP, LTBP3, CYP1B1, EPHA2, AKR1B10, CSRP3, DIPK1A, PTPRE, CRIM1, RASA4, TM4SF1, NRP1, BIN1, OSBPL2, RUBCNL, SPP1, HMOX1, CCNG2, CDC42, LAMA5, RHOB, APOBEC3A,
GABRP, PDIA3, HMG20B, SPTSSA, ACTC1, UBE2D1, CFB, CKM, BEX1, CLIP3, DES, PKP3, PRKCZ, C5AR1, ADGRL4, TNNC1, HIRA, ACTA1, PALM, KLHL41, MYOT, MMP7, AKR1C3, CLIC3, ARG1,
BCL3, TMPRSS3, LDB3, HPGD, ACSL3, PITX2, TTN, KAZN, SORBS2, MMP9, ERBB4, AKR1C1, PGD, TLE4, HAPLN1, PCSK5, APOA1, CEACAM6, PTX3, CXCL5, EPN2, GIMAP4, PRSS8, GRWD1, SLC16A4,
IL1RN, YPEL5, TNFAIP2, NAV2, FLRT3, PLPP3, SERPINB2, CDC25B, CSTA, G6PD, TNNI2, TRAPPC3, S100A10, SVIL, TIMP2, STC2, AMOTL2, RASGRP1, VDR, CDKN1C, PDLIM5, CSGALNACT1, AKR1C2, NEBL, CHIT1,
CCL17, MGAM, MSMO1, DNAJB1, CEACAM8, TNIP1, ALOX5, RAB5IF, S100A12, SULT1A1, TRIM16, PIEZO1, VNN1, MT1G, PPFIBP2, DNAJA3, GRK5, NRCAM, TIMP3, KLF2, FLNB, JMJD6, EDN1, IL32, PPP1R3C,
RAD23B, DSP, FRY, NSDHL, PDGFRA, JCAD, SDC4, NADK, CD52, TALDO1, RPS4Y1, DEFA4, ABCC3, TGM2, CEBPB, MT1F, S100P, ATP2B1, IGFBP6, ABLIM1, TPM2, TGFA, WNT5A, NMT2, BCL2A1,
POU2AF1, KLF5, DSTN, FAM117A, C1S, PNMA2, MALL, MT1E, CLASRP, TMEM41B, GATA6, FOLR1, TKT, GSTT1, CHI3L2, JUP, TNNI1, FBP1, TSPAN7, IER5, LY6E, PLEKHM1, DFFB, DNAJB4, BPI,
SULT1C2, MYH2, PDZK1IP1, CRIP2, ZFPM2, BMP6, AQP3, EFEMP1, NEK7, BLNK, FKBP2, CHI3L1, HSPB7, DUSP5, MYBPC1, NR2F6, BIRC3, DUSP2, PACSIN2, GALNT12, LY75, COL11A1, CKAP4, EMP2, TFPI,
FN1, PDE4B, KRT16, QPCT, MT1H, GPC3, ADM, CLC, SQLE, ENO2, S100A8, CRELD2, ELF3, EXT1, DDIT4, TNNC2, PLBD1, SPINK1, ATP9A
